Sequencing Glo1-Depleted Mda-Mb-231 Breast GSE122229 1
Homo sapiens, Enrichr library RNAseq Automatic GEO Signatures Human

Study: GSE122229
Set type: genes differentially expressed between conditions of a GEO RNA-seq study

Up-regulated or higher (250):
AARD, ABCB9, AC011043.1, ACOX2, ACP6, ADGRG1, ADGRL1, ALDH3A2, ANKH, ANKRD6, ANKS6, APBB1, APCDD1L, APOBEC3G, APOL3, ARHGEF4, ARMCX1, ARMCX2, ASB9, ATP11C, ATP1A1, ATP5MC1, BCL9, BEX2, BEX3,
BID, BNIP3L, BOC, BTBD3, C1R, C21orf91, C5orf15, CA12, CALB2, CAMK1D, CAPN5, CAPRIN2, CCDC149, CCNG1, CCNJL, CD164, CD24, CD74, CD82, CD83, CD99L2, CHST2, CIITA, CLMN, CLU,
CMKLR1, COL17A1, COL5A1, COL6A1, COL7A1, COQ8A, CORO2B, CRISPLD1, CTSL, CYBRD1, CYP2J2, DCBLD2, DGAT2, DHX40, DNAJC22, DNALI1, DNMT3A, DOCK11, DPYSL3, DTX3, EFR3B, EMP1, ENTREP1, FAM162A, FCGBP,
FIBCD1, FMNL3, FMO4, FZD1, G0S2, GABRE, GDAP1, GJB2, GLIPR2, GNAO1, GNG11, GPAT3, GRK3, GSTM3, HCLS1, HERC5, HLA-DPA1, HPCAL1, IFI44, IFIT1, IGFBP4, ILDR2, IRAK3, IRS2, ITGA5,
ITGB8, ITM2B, ITM2C, ITPK1, ITPKB, KDM3A, KIRREL1, KLF13, KLF4, LAMA4, LAPTM5, LCLAT1, LPIN1, LRP1, LRP4, MAGEH1, MARCKSL1, MDGA1, MECP2, MFAP2, MLXIPL, MT-CYB, MT1X, MUC5B, MX2,
NCK2, NECTIN3, NES, NFE2L3, NFIX, NPTXR, NT5E, NTSR1, NXF3, OAS3, OASL, OSBPL10, OTUB2, P3H4, PALM2AKAP2, PCDHB10, PCDHB11, PCDHB13, PCDHB14, PCDHB16, PCDHB2, PCDHB9, PDE8B, PDK1, PER2,
PFKFB4, PIK3R1, PLAT, PLAU, PLPP3, PLXNA1, PLXNA4, PNMA8A, PPFIA4, PPFIBP1, PRKAR2B, PRMT2IP, PRSS12, PRSS2, PTPRB, RAB38, RAB9B, RARA, RASA1, RBBP4, RECK, RGMB, RHBDL2, RHOJ, RIMKLA,
RIMKLB, RIMS3, RNF130, RNF152, RNF182, ROBO1, ROBO3, RORA, RP11-1212A22.4, RYK, S100A2, S1PR3, SCD5, SDC3, SEC14L2, SEMA3A, SEMA6B, SEPTIN6, SERPINA1, SHISA2, SIX1, SLC16A2, SLC23A2, SLC25A36, SLC25A43,
SLC2A10, SLC2A3, SLC44A5, SLCO4A1, SLIT2, SOD3, SOX9, SPRY4, SRI, ST8SIA4, STK26, STK39, SUSD5, TBC1D16, TBXAS1, TCAF2, TCEAL4, TCEAL8, TDRD5, TGFBI, TIMP3, TIPARP, TLR5, TMED5, TMEM229B,
TMSB15B, TNC, TRIM32, TRIM9, TSC22D1, TSC22D3, TSKU, TSPYL2, TXNDC12, XXBAC-BPG32J3.22, YEATS2, ZBTB33, ZDHHC11, ZDHHC9, ZFHX4, ZMAT1, ZMAT4, ZNF185, ZNF251, ZNF292, ZNF362, ZNF391, ZNF521, ZNF618, ZNF697

Down-regulated or lower (249):
VARS1, OLR1, CHUK, ARHGAP42, PSTPIP2, NRSN2, INPP4B, BDNF, AGFG2, F3, BUB3, PHLPP1, CD177, CSF2RB, NDFIP2, MARCHF1, LRRC61, PRDX3, SHROOM3, SLC44A2, PGCKA1, MISP, CFAP251, AP1M2, GABRP,
PAPSS2, VPS35L, ATP10A, PTPRQ, CDH2, SNHG32, FHIP2A, RBM20, CDH1, ZBED10P, RALA, ZDHHC16, AVPI1, RAB30, HHLA1, PALM2AKAP2, AASS, ANXA3, CCDC68, TRIM29, AKR1B1, PLEKHA1, COL4A4, PLEKHA6, HSD17B2,
COL4A3, PKIG, C10orf88, RADX, OLA1P3, LEPR, TMEM209, SPAG1, EXOC6, ATXN3, PSG6, SUN3, ADK, CLPTM1L, PSG7, CXCR4, GALNT3, ENC1, LPAR2, IFRD1, SLC37A1, TSPYL5, KLF5, AGFG1, LACTB,
URGCP, GULP1, PSG5, ALPP, NMNAT1, NIPAL3, COBL, SLC39A1, TNFRSF11A, STK31, PSG4, MITF, TNFSF18, ATP6V0A4, UROS, DKK1, ZNF704, DYSF, MUC4, ZRANB1, MYPN, CORO1C, MICA, GLO1, NXN,
WWC2, PKIB, HES2, PSG3, PSG1, CDC16, DYNC1H1, PTPRC, MAL2, ACSL5, RHOBTB1, ABHD12B, KLC2, COX15, SHOC1, FLNC, DLL4, UPP1, BMP2, ALDH1B1, PSG9, PSG10P, GHITM, ZNF114, ENTPD7,
ARHGEF5, ABRAXAS2, MCAM, STYK1, IFI30, SLAMF7, RMC1, GFM2, PCDH7, DPP4, IL18, MDC1, PLEKHA7, PRXL2A, MAGEB1, STX3, HABP4, SLC6A20, ICAM1, PPP2R2D, EPHB1, RTL3, MSLN, LUM, BEST3,
STRADB, CCBE1, SYNPO, TRAF4, HKDC1, PSG2, ACTR3C, TSPAN8, PSG8, BANK1, OGFOD1, C6orf52, PI4K2A, FGD4, CCDC3, RELL2, C6orf132, ALS2CL, SPIRE1, VDAC2, WWC1, CTNNA3, FRMD3, HSBP1L1, ATAD1,
KRT18P54, INHBB, ALDH4A1, SPTSSB, ATP5MK, CYLD, ZNF701, ST14, SMNDC1, SLC44A3-AS1, MUSK, LRRK1, ATE1, WNK4, DYNC1I1, NEU1, RAB17, NPC1, C4BPB, CUTC, CCND3, ITGB2, GNAI1, RIC1, RAB8B,
SLC66A2, MOCOS, AFF1, STAM, SCN9A, PFKFB2, EXPH5, GLRX3, DSG2, LRRC20, CYSTM1, ABLIM1, LIPH, RHPN2, ANKRD30B, NEDD9, PRTG, MDK, C13orf42, MICB, TMC5, PDCD11, FBXO2, HMSD, LAYN,
LMCD1, SHOC2, TSPAN14, TNNC1, ESRP2, GPRC5B, ATP8B1, RBPMS2, INAVA, IGFL1P1, MARCHF5, SH2D3A, ANKRD1, HMGCR, GCNT2, CALB1, TRAV8-4, HS3ST3B1, ARRB2, ESPN, CYP51A1, PSG11, PALLD, HSPB8
